# oxamniquine

Organism: Homo sapiens
Source: DSigDB
Evidence: expression signature from Connectivity Map microarrays

Down in HL60 cells (17):
EEF1D, PGK1, VDAC3, SLC39A8, ANKRD12, NUCKS1, SRR, PTENP1, RPAIN, HSP90B1, NOP14-AS1, RAB2A, YY1, TRAM1, MCL1, PMCH, PRRC2C

Up in MCF7 cells (1):
- IFIT1 (interferon induced protein with tetratricopeptide repeats 1)
